Organism: Homo sapiens
Source: Harmonizome dataset LINCS L1000 CMAP Signatures of Differentially Expressed Genes for Small Molecules
Set type: small molecule perturbation
Association: gene-small molecule associations by differential expression of gene following small molecule perturbation
Measurement: gene expression by L1000 assay

Increased expression (49):
- 1060P11.3
- ABLIM1 (actin binding LIM protein 1)
- AMIGO2 (adhesion molecule with Ig like domain 2)
- BIN1 (bridging integrator 1)
- C3 (complement C3)
- CCL2 (C-C motif chemokine ligand 2)
- CD44 (CD44 molecule (IN blood group))
- CELF2 (CUGBP Elav-like family member 2)
- CHI3L1 (chitinase 3 like 1)
- CHST2 (carbohydrate sulfotransferase 2)
- CSRP1 (cysteine and glycine rich protein 1)
- DENND2D (DENN domain containing 2D)
- DUSP4 (dual specificity phosphatase 4)
- DUSP5 (dual specificity phosphatase 5)
- EDN1 (endothelin 1)
- ENC1 (ectodermal-neural cortex 1)
- F3 (coagulation factor III, tissue factor)
- FERMT2 (FERM domain containing kindlin 2)
- FHL2 (four and a half LIM domains 2)
- FOLR1 (folate receptor alpha)
- GADD45A (growth arrest and DNA damage inducible alpha)
- GADD45B (growth arrest and DNA damage inducible beta)
- GBP1 (guanylate binding protein 1)
- GOLGA8A (golgin A8 family member A)
- HOPX (HOP homeobox)
- HPGD (15-hydroxyprostaglandin dehydrogenase)
- IER2 (immediate early response 2)
- IFI6 (interferon alpha inducible protein 6)
- INAVA (innate immunity activator)
- KLF6 (KLF transcription factor 6)
- LYN (LYN proto-oncogene, Src family tyrosine kinase)
- MB (myoglobin)
- NPTX2 (neuronal pentraxin 2)
- PDLIM5 (PDZ and LIM domain 5)
- PPOX (protoporphyrinogen oxidase)
- RHOB (ras homolog family member B)
- SLC4A4 (solute carrier family 4 member 4)
- SPEN (spen family transcriptional repressor)
- SPINK1 (serine peptidase inhibitor Kazal type 1)
- SRRM2 (serine/arginine repetitive matrix 2)
- TES (testin LIM domain protein)
- TFF1 (trefoil factor 1)
- TFF3 (trefoil factor 3)
- THBS1 (thrombospondin 1)
- TNFRSF21 (TNF receptor superfamily member 21)
- TPM2 (tropomyosin 2)
- TRAF5 (TNF receptor associated factor 5)
- VIM (vimentin)
- ZNF586 (zinc finger protein 586)

Decreased expression (33):
- ACAA1 (acetyl-CoA acyltransferase 1)
- ADD3 (adducin 3)
- ADGRF5 (adhesion G protein-coupled receptor F5)
- AGTR1 (angiotensin II receptor type 1)
- AKR1C1 (aldo-keto reductase family 1 member C1)
- AKR1C2 (aldo-keto reductase family 1 member C2)
- ALDH1A1 (aldehyde dehydrogenase 1 family member A1)
- ATP6V1A (ATPase H+ transporting V1 subunit A)
- COL15A1 (collagen type XV alpha 1 chain)
- CXCL12 (C-X-C motif chemokine ligand 12)
- DPP4 (dipeptidyl peptidase 4)
- ENPP2 (ectonucleotide pyrophosphatase/phosphodiesterase 2)
- ERAP2 (endoplasmic reticulum aminopeptidase 2)
- GJA1 (gap junction protein alpha 1)
- GPM6B (glycoprotein M6B)
- GPX3 (glutathione peroxidase 3)
- HSPA6 (heat shock protein family A (Hsp70) member 6)
- IGFBP2 (insulin like growth factor binding protein 2)
- LYZ (lysozyme)
- MAL (mal, T cell differentiation protein (MAL blood group))
- MDK (midkine)
- MECOM (MDS1 and EVI1 complex locus)
- NEDD9 (neural precursor cell expressed, developmentally down-regulated 9)
- PRKCD (protein kinase C delta)
- RBP4 (retinol binding protein 4)
- RHOBTB3 (Rho related BTB domain containing 3)
- SCNN1A (sodium channel epithelial 1 subunit alpha)
- SERPINA1 (serpin family A member 1)
- SFTPB (surfactant protein B)
- SRGN (serglycin)
- SRPX (sushi repeat containing protein X-linked)
- VAT1 (vesicle amine transport 1)
- YES1 (YES proto-oncogene 1, Src family tyrosine kinase)

Set: BRD-K90382497_GW-843682X_SKBR3_3_h_3.33_um
